Set: Transporter Asct2 Benser Gpna GSE65112 2
Species: Homo sapiens
Database: Enrichr library RNAseq Automatic GEO Signatures Human
Study: GSE65112
Set type: genes differentially expressed between conditions of a GEO RNA-seq study

Up-regulated or higher (250):
TOB2, ATF4, CADM2, DOK4, XXBAC-B444P24.10, PTGFR, QSOX1, NFE2L3, SMIM14, LLPHP2, SLC2A12, ARMC9, ATP9A, PROS1, RETSAT, TENT5C, P4HA2, NPTN, TMPRSS3, EDEM3, CEBPA, GSTK1, FZD7, SPDEF, KRT37,
DNASE2, CLU, MMP16, VMP1, RSPH3, RP11-632K20.2, SLC5A3, TFF1, RETREG3, PPARG, LAMA4, ANGPTL4, ANKRA2, GPR37, EFNA1, CHRNA1, KCNJ2, ZBTB7C, MBNL2, APOBEC3D, REG4, ABCC3, SLC7A11, KLHL36, CIART,
ANGPTL2, GCC1, CEMIP2, MIA3, GTF2IRD2B, TIMP1, RP11-729L2.2, TGIF1, FER1L6, AC129492.1, FN1, CRY2, DENND1B, AL513122.2, TK2, PLEKHA8, FAHD2CP, ALDH3A1, AGR2, OSBPL10, ITGA2, LURAP1L, CCNA1, INO80B-WBP1, PEDS1-UBE2V1,
TEF, AKR1C3, ABCG1, PEX11A, SLC16A9, ARPC4-TTLL3, DNTTIP1, ABCA1, NEU1, MAGED2, CP, CSRNP3, SLC6A9, PXK, COXFA4L2, PECAM1, ADAM8, PTPRJ, PKIB, CHKA, NRP1, DIPK2A, S100A4, DISP1, MAP3K8,
NT5E, AC130709.1, KLHL24, ARHGEF37, UGT1A6, ZSCAN31, GPR39, MCTP1, CHAC1, GALNT10, MANBA, SYT9, TMCC3, TPBG, IRF2BPL, TFF2, GLMP, SORL1, NCOA3, NT5C2, BCL6, TBCK, AK4, HSPA1A, SNX30,
NEBL, SLC22A23, ACP6, PLD3, SELENBP1, POFUT4, PHF21A, KDM5B, A2M, AHCYL2, SMIM11B, EHD3, CCDC85A, UNC119, HSPA1B, CD164, TMTC1, AC009133.23, PRSS2, ITFG1, HLA-E, OPN3, STC2, HPGD, PKIA,
CCDC146, MAP4K3, SPRED2, EPHB6, RNF150, SLC35A1, MBP, H3P6, CADPS2, PDE4D, FAM13A, RGL1, MST1R, TNFRSF21, ALDH3A2, TCP10L, ATP7A, PFKFB4, LRRC31, ARRB1, AC012501.3, ABCB6, RALGDS, NEDD9, RNASE4,
IFNGR2, KCTD11, MXI1, MS4A7, GRIK2, ST6GAL2, CAB39L, GPR153, DEGS2, IGKV1OR-2, ARHGAP24, IRAK2, DMGDH, ERAP1, SLC12A2, GOLGA8M, GPR108, SMOX, HIVEP2, ANG, MILR1, FAM131B, OTULINL, P4HA1, RABGAP1,
GAB1, SPAG4, SLC27A3, GPRC5C, NEDD8-MDP1, PNRC1, SQSTM1, GLB1, H1-6, RP1-130H16.18, CLCN3, ZNF844, MLLT3, DNAJB4, TNFSF4, CDH7, PBXIP1, FAM114A1, ST7, TTC17, ITPRIPL2, SPIRE2, RDH10, SLC38A2, SLC1A1,
ZCCHC24, LMAN2L, BCAR3, RASD1, MTMR3, DNAJB2, TSC22D1, RP11-72M10.4, PGM2L1, CREB3L1, HBP1, GDE1, APOBEC3G, CA5B, KLF4, WFDC10B, HOXA13, TLL1, KAT6B, WIPI1, CPD, UGT1A8, TENM4, ZYX, CAT

Down-regulated or lower (250):
AACS, AADAT, AC002985.3, AC007040.11, AC007041.2, ADAM11, ADAMTS6, ADARB1, AGAP13P, ANAPC15, ANKRD33B, APOO, ARHGDIA, ARL17A, ASAH2, ASL, ATAD2, ATP5F1D, BAG1, BCHE, BCL2A1, BMS1P4, BRCA1, BRCA2, BRIP1,
C12orf75, C1QBP, CAD, CBX5, CCBE1, CCDC15, CCDC150, CCNE2, CDC25A, CDC45, CDC6, CDC7, CDCA7, CENATAC, CENPK, CENPU, CH17-64J14.4, CHAF1B, CIT, CKAP2L, CLSPN, CMIP, CNFN, CNN3, CSMD3,
CTB-159G17.3, CTPS1, CTTN, CTXN1, CXCL6, CYCS, DHFR, DHH, DIAPH3, DNMT1, DSCC1, DTL, DYNC2H1, E2F2, E2F8, EEF1A2, EME1, EPB41L2, ESM1, ESPL1, ESR2, FABP5, FABP5P7, FAM111B, FAM161A,
FAM86C1P, FAM86HP, FAM86JP, FAM86MP, FANCA, FASN, FBL, FBXO4, FCMR, FDPSP3, FFAR1, FGF1, FGFR4, FKBP5, FLNC, FMN2, FOXM1, GAR1, GINS3, GLI2, GOT2, GPR3, GTF2H3, H2AC8, H2BC10,
H2BC14, H2BC7, H3C13, HACD1, HELLS, HLX, HMGB1P5, HMGCS1, HNRNPA1P10, HNRNPA3, HNRNPD, HNRNPM, HPRT1, IDH3A, IL6R, IPO4, KCNE2, KHSRP, KNTC1, KRT75, KRTAP4-9, LIG1, LILRA6, MCAM, MCM10,
MCM5, MCM6, METTL8, MICOS10, MKI67, MNS1, MPP3, MRPL12, MRPL57, MST1L, MYBBP1A, MYBL1, MYBL2, MYO19, NAP1L1, NAV3, NDST3, NEIL3, NOL6, NOLC1, NPM1P27, NRGN, NUDC, OTUD7A, PABPC4,
PABPN1, PALLD, PASK, PCCB, PCLAF, PDLIM2, PEG10, PHB1P9, PKMYT1, PLCXD1, PLPPR5, POLR1G, PPCDC, PPIF, PRIM1, PRIMPOL, PSG9, PSMC3IP, PSMD5, PSPC1, PUM3, PYCR3, RAD51, RAD54B, RAD54L,
RAP1GAP2, RAPGEF3, RASGRP1, RBM14, RBM3, RELL1, RFC2, RIF1, RMI2, RNF157, RP11-1023L17.2, RP11-108M9.5, RP11-174O3.3, RP11-405L18.4, RP11-451F14.1, RP11-545J16.1, RP11-84A14.6, RP11-894J14.5, RP3-468K18.6, RPL12, RPL23AP64, RPL3P4, RPS2, RPS2P46, RPS2P5,
RRM1, RRM2, RRP12, RRP15, RRS1, SAMSN1, SDHAF3, SERPINE1, SF1, SKA3, SLC25A14P1, SLC36A3, SLC39A8, SMIM11, SMIM30, SNRPA, SNRPA1, SNRPF, SPAG1, SRM, STARD13, STARD4, TAF15, TAF1D, TAGLN,
TAGLN3, TCOF1, TIMELESS, TIPIN, TK1, TMEFF1, TMEM154, TRDMT1, TRIM67, TYMS, UBXN8, UCHL5, UHRF1, UNG, UPK3BL1, UQCRBP2, USP51, UTP20, UTP4, VARS1, WDR4, XXBAC-BCX105D18.9, ZNF695, ZNF709, ZNF887P
